Organism: Homo sapiens
Source: Harmonizome dataset LINCS L1000 CMAP Signatures of Differentially Expressed Genes for Small Molecules
Set type: small molecule perturbation
Association: gene-small molecule associations by differential expression of gene following small molecule perturbation
Measurement: gene expression by L1000 assay

Increased expression (53):
1060P11.3, ABCA8, ADAMTS1, AGAP1, ALDOC, ASNS, AUTS2, BHLHE40, BNIP3, BNIP3L, CCND2, CHIC2, DCN, DDIT4, DUSP1, ENO2, F3, FAM162A, GBE1, GLRX, GOLGA8A, GPI, HERPUD1, HK2, IGFBP3,
KDM3A, MAP1LC3B, MXI1, MYC, NDRG1, NEAT1, ODC1, P4HA1, P4HA2, PFKFB3, PFKP, PGK1, PGM1, PHGDH, PLAT, PLOD2, PMAIP1, PNMA2, PTP4A1, RGS2, SGK1, SLC16A1, SLC16A3, SRSF6, STXBP1,
UAP1, UFM1, VEGFA

Decreased expression (16):
AURKA, CCNF, CDKN2C, CEMIP2, CYP1B1, CYP4B1, GREB1, H2BC5, HSPA1A, KIF20A, MEIS1, MTSS1, PEG10, RRS1, TIPARP, TNFRSF21

Gene list: BRD-K14788918_-666_A375_6.0_h_10.0_um
